Organism: Homo sapiens
Source: Harmonizome dataset Carcinogenome Chemical Perturbation Carcinogenicity Signatures
Set type: small molecule perturbation
Association: gene-small molecule perturbation associations by differential expression of gene following small molecule perturbation
Measurement: gene expression by L1000 assay

Increased expression (32):
- HERC6 (HECT and RLD domain containing E3 ubiquitin protein ligase family member 6)
- TAC4 (tachykinin precursor 4)
- NR3C1 (nuclear receptor subfamily 3 group C member 1)
- CARMIL1 (capping protein regulator and myosin 1 linker 1)
- LOC122526780 (uncharacterized LOC122526780)
- LCN2 (lipocalin 2)
- GNAI1 (G protein subunit alpha i1)
- AGL (amylo-alpha-1,6-glucosidase and 4-alpha-glucanotransferase)
- KCNK1 (potassium two pore domain channel subfamily K member 1)
- NUDT9 (nudix hydrolase 9)
- EVL (Enah/Vasp-like)
- GPER1 (G protein-coupled estrogen receptor 1)
- VAV3 (vav guanine nucleotide exchange factor 3)
- PIH1D1 (PIH1 domain containing 1)
- BUB1B (BUB1 mitotic checkpoint serine/threonine kinase B)
- CCNF (cyclin F)
- AMDHD2 (amidohydrolase domain containing 2)
- NMU (neuromedin U)
- IFIT1 (interferon induced protein with tetratricopeptide repeats 1)
- RSAD2 (radical S-adenosyl methionine domain containing 2)
- POLE2 (DNA polymerase epsilon 2, accessory subunit)
- MELK (maternal embryonic leucine zipper kinase)
- HERC5 (HECT and RLD domain containing E3 ubiquitin protein ligase 5)
- TPSAB1 (tryptase alpha/beta 1)
- RBM38 (RNA binding motif protein 38)
- ISG20 (interferon stimulated exonuclease gene 20)
- IFI44L (interferon induced protein 44 like)
- PEF1 (penta-EF-hand domain containing 1)
- RIGI (RNA sensor RIG-I)
- MX1 (MX dynamin like GTPase 1)
- KLHL9 (kelch like family member 9)
- EIF2AK2 (eukaryotic translation initiation factor 2 alpha kinase 2)

Decreased expression (30):
IARS2, ADI1, KDM3A, C2CD5, TLCD3A, LDHD, ST6GALNAC2, FGFR4, HMGCS1, GNAS, PEG10, VDAC1, MAPK13, PRPF4, PLEKHJ1, LOC128966601, NRIP1, ASAP1, ITGB1BP1, RNF167, RDH8, HADHB, MAGEA9B, TRIM66, CD320,
APOLD1, ALDH1A1, MAB21L2, DHCR7, ZNF586

Gene list: CRCGN011_HEPG2_24H:E23
n-nitrosodiethylamine 2.51 um perturbation at 24 h in HEPG2 (Carcinogenome)
